Downstream Screening Topbp1 Hpv-Positive GSE122018 1
Homo sapiens, Enrichr library RNAseq Automatic GEO Signatures Human

Study: GSE122018
Set type: genes differentially expressed between conditions of a GEO RNA-seq study

Up-regulated or higher (250):
LAMP3, S100A8, SERPINB2, SLC2A12, IRF7, SMOC2, ERO1A, ITGA2, DST, B3GNT3, RP13-1032I1.10, ST6GALNAC5, PLAUR, RTP4, TRIM21, SEMA3A, CEMIP, TRIM16, CLU, PSG5, SAMHD1, THBS2, GBP1, CD99, CASP10,
CMPK2, PTPRM, AC009022.1, IFI44, MYO1E, INPP5D, ISG15, DAPP1, NLRC5, C3, SACK1C, PSCA, IFI6, TRIM14, LIPH, CCND1, A2ML1, NPIPB9, STAT1, PARP10, ADAR, TRANK1, VIM, VGLL3, OASL,
B4GALT5, ACLY, FST, C1orf74, CFH, KRT4, CLDN4, VWA5A, SCEL, IFI27, VGLL1, SLIT2, ACSS2, NF2, ITGB6, ARHGAP18, PLSCR1, EMP1, PSMB8, TFPI2, DDX60, DCBLD2, AC073333.1, UGT1A10, TMCC3,
SORD2P, GBP2, GPRC5A, SPINK5, OSBP2, RNF103-CHMP3, CD68, SLC6A14, UBE2L6, CFB, MROH6, ABAT, FAS, APOL6, PRXL2A, SLC16A9, IL1B, INPP4B, COX7C, ZNFX1, MX2, STAT2, TMOD3, KRT7, OAS2,
ALOX5, EPSTI1, SYT16, MX1, IL33, DDX60L, SLFN5, KRT16P6, GRAMD2A, GBP6, LY6E, ADGRF1, SRPX2, VSTM2L, SH3TC2, MGAT4B, IFITM2, NT5DC3, IFIT5, SMOC1, WNT7A, TSPAN1, ZC3HAV1, TMEM154, DHX58,
PHACTR3, CAPN14, LCN2, RIGI, HLA-B, MACC1, XDH, GCAT, CCND2, COXFA4L3, EPS8L1, MUC16, BST2, SAMD9L, CYP2J2, AL135787.1, RAB11FIP1, NMI, HLA-E, SHFL, MPZL2, KLK7, DTX3L, CDK6, HLA-F,
PDZK1IP1, IFIT3, B2M, TRIM5, USP18, PLAU, OAS1, MAGED2, KBTBD11-OT1, AGR2, TK2, THEMIS2, IFITM1, HLA-A, PTGS2, NT5E, S100A9, TMPRSS4, HSH2D, EIF2AK2, IFIT1, TTC9, PNPT1, HAS3, ADIRF,
CARD11, LGALS9, DHRS9, RSAD2, LIPA, TAP1, MAOA, DUSP4, IFIT2, ADAM8, GALNT5, PTAFR, IFITM3, GJA5, SPRR2A, LGALS3BP, TGM1, PARP9, SPRR3, PPM1K, UNC93B1, B4GALT4, ALDH1A3, IFI44L, GABRP,
EZR, HERC5, XAF1, CALML3, PDCD1LG2, ANXA1, TRIM22, GBP4, CXCL11, RHCG, TRIM69, SRPK1, TGFA, LAP3, SPECC1L-ADORA2A, HERC6, KRT15, SLC39A11, IFIH1, PADI2, FBN2, SAMD9, UBA7, KRT13, SP100,
OAS3, ADAMTS1, ADAM19, SMIM10L2A, CXCL10, SHISA5, FEZ1, SP110, IL1RN, IRF9, PARP14, MVD, TNFSF18, TDRD7, HELZ2, SAA2, IFI35, CEACAM6, HEPHL1, PARP12, HLA-C, WDR43, SDK2, PADI1, TYMP

Down-regulated or lower (250):
PSAPL1, FILIP1L, ACKR3, H4C13, NPR3, ANO1, SERTAD1, RHNO1, GAS2L3, ATOH8, DLX3, HSPA12A, KRT6C, NUPR1, GNAI1, ATAD2, C1QL1, GDA, ID2, IMPA2, F2RL1, C1QTNF12, ANKRD33B, TPX2, TK1,
UNC5C, FIBIN, KRT16, ACP3, TP73, STON1, LGALS7, PDLIM4, SLFN11, HOXC13, HMGB2, LFNG, SULT1E1, CNTNAP2, ASNS, NR4A1, PROS1, ENO2, CCNA1, EDN2, CDCA3, AOPEP, ASS1, DSG1, ALDH1L2,
TRBC2, COL2A1, KLF10, FLI1, HR, ARHGAP24, BAG1, SNAI2, EPHB6, PELI2, SACK1D, JAG2, FLCN, TMEM255A, CDKN2B, PLIN2, DUSP2, TOPBP1, ANOS1, SUN2, KCNJ5, KLHL24, TINCR, KRT1, RYR1,
NNMT, ALDH2, CASP14, EZH2, CBS, TWIST1, SPOCK1, GPNMB, TEAD2, GLS2, SEMA6D, MTUS1, MFHAS1, H3C2, ID1, BPGM, ATF3, NEURL1B, CTHRC1, SMAD7, ASF1B, JUN, ARRDC4, RP11-140L24.4, MAP3K4,
SPON2, BGN, VIPR1, SLC22A17, TMTC1, HBEGF, ANGPT1, PSAT1, CD36, KCTD11, YBX2, MYBL2, DDIT3, EGR1, H2BC3, KIF15, SLC39A14, PMEPA1, HEYL, GJA1, CYB561A3, LGALS7B, H1-10, BHLHE40, MAFB,
FAABTP, ASPM, RP11-566K11.2, NFKBIA, CSRNP1, ID3, HMCN1, THY1, KIT, H2BC18, NANOS1, UNKL, CRIP2, ZNF608, SPOCK3, UNC119B, PROC, FLVCR2, IGF2BP1, PSIP1, TIPE1, EPHA4, TENM2, SLC6A6, LOX,
DUSP6, HSPA2, TROAP, NAB2, IL11, H3C6, F2RL2, RNF152, CTSB, EPHA5, CDC42EP4, H4C16, RHOBTB3, NEFL, SLC16A10, CEP152, KIFC1, CXCL14, IL7R, H2AC21, EGR2, TNFRSF10D, NEMP1, BMP2, TNFRSF11B,
APOE, CLDN1, CCNL1, CASTOR2, BICDL1, KHDC4, PDGFA, MAF, UBE2C, FOXM1, PRKG2, SMAD6, MRC2, HJURP, DAPK1, SPAG5, VAV3, CCNF, SWAP70, TSPAN2, CALHM2, TNK1, TESK2, NCAPD2, POF1B,
RAB39B, RIPK4, ELL2, SRRM3, RP11-848G14.5, GPRC5C, RARG, TFAP2C, NGB, RP11-1415C14.3, KRT10, NUTM2E, JUNB, SLC1A3, AMTN, TENT5B, CCDC3, NPIPB6, AKR1B10, H1-5, DDAH1, SPMAP2, TSLP, TMEM200B, PHGDH,
KIAA0040, NDRG1, CAMK4, CA2, SHMT2, RFLNB, CDC25C, BAALC, ARHGAP4, TGFB2, ARSI, AC025335.1, CH17-264B6.3, CPM, APCDD1, PPP1R15A, GAS1, CCDC8, TAF7, FUT1, PPARGC1A, H3C13, FADS3, ZNRF2, SLC7A8
